Gene list: LJP006 BT20 3H-ZSTK-474-10
Species: Homo sapiens
Database: Enrichr library LINCS L1000 Chem Pert
Set type: genes differentially expressed after treatment with a drug or compound
Resource: https://clue.io/

Up-regulated or higher (22):
ALDH5A1, TRIB1, RB1CC1, CLU, CCNG2, PDCD4, GRB7, PSD3, KDM3A, ERBB3, MAP7, SLC1A1, C6orf62, SOX4, CDKN1B, CLPX, ENPP2, CEBPD, APOD, KLHDC2, PIK3IP1, MAN1A1

Down-regulated or lower (24):
- ADRB2 (adrenoceptor beta 2)
- AQP3 (aquaporin 3 (Gill blood group))
- ASNS (asparagine synthetase (glutamine-hydrolyzing))
- BHLHE40 (basic helix-loop-helix family member e40)
- CDC25A (cell division cycle 25A)
- CDKN1A (cyclin dependent kinase inhibitor 1A)
- CEACAM6 (CEA cell adhesion molecule 6)
- DUSP4 (dual specificity phosphatase 4)
- EMP3 (epithelial membrane protein 3 (MAM blood group))
- FOSL1 (FOS like 1, AP-1 transcription factor subunit)
- HES1 (hes family bHLH transcription factor 1)
- IER3 (immediate early response 3)
- JMJD6 (jumonji domain containing 6, arginine demethylase and lysine hydroxylase)
- LGALS1 (galectin 1)
- MALL (mal, T cell differentiation protein like)
- NELL2 (neural EGFL like 2)
- NPTX2 (neuronal pentraxin 2)
- OLFM4 (olfactomedin 4)
- P3H2 (prolyl 3-hydroxylase 2)
- PHLDA1 (pleckstrin homology like domain family A member 1)
- PHLDA2 (pleckstrin homology like domain family A member 2)
- RBP1 (retinol binding protein 1)
- SFN (stratifin)
- TLR4 (toll like receptor 4)
